Organism: Homo sapiens
Source: Harmonizome dataset CMAP Signatures of Differentially Expressed Genes for Small Molecules
Set type: small molecule perturbation
Association: gene-small molecule associations by differential expression of gene following small molecule perturbation
Measurement: gene expression by microarray

Increased expression (99):
EFNB3, KLF6, ACAA2, SQLE, SLCO4C1, UBOX5, MVK, CHAC1, SHFL, INHBE, SERHL2, H2BC11, AKR1C4, KLHL24, SLC7A11, TAS2R1, OASL, HIC2, HFE, DDX3X, UBQLN4, BICDL1, CA9, IDI2-AS1, PBXIP1,
BANK1, SERPINB13, PCDH1, DDX60, CYP2A7, PPP1R15A, TULP1, LPIN1, JAKMIP2, XYLB, OCLM, MMP17, FOS, TNFAIP3, RND1, ZNF821, ZFP36L2, EVA1B, FBLN1, KCNA6, GRM7, SVEP1, IFIT2, APAF1, RUNX1T1,
TRIM2, ATP2B4, SLC4A4, INSIG1, PKNOX1, FGF13, TLR2, MAPK8, RAB40C, SPACA9, IFI6, SARM1, ATF3, SHANK2, CCNG2, LYZL6, BLTP1, CELF3, HMGCS1, CFHR2, LARP6, SRSF5, RPAP1, DDIT4, HCG4B,
CHI3L1, SRSF7, IFT27, GRB10, NPHS1, PRDM14, IFIT1, CUL7, CYB5A, WDR62, PDE4DIP, EGR1, PCDHGA3, AKAP4, LY9, LDLR, FRY, PAPPA2, MAFF, BLZF1, SCD, PDZK1IP1, ATP8A2, CD86

Decreased expression (98):
PRAF2, TGFBR1, ETV6, MAST3, EPN1, KIAA0319L, DUSP2, NCALD, GALNT14, CLBA1, ADAP2, PDE6B, ZW10, HDAC5, WFDC2, IL12RB1, MEFV, PLCB3, RHOBTB2, DRD1, CTAGE9, LRRC61, RHPN1-AS1, FGD1, C19orf73,
ABLIM3, ZNF750, SMPD2, SERPINA5, SEC14L2, TAB1, JMJD4, CEMIP, PRSS53, HPN, ABI3BP, FLT4, POMT2, NFS1, GUSBP3, RPS6KA4, TTLL1, ETNK2, P2RY2, WDR33, ABCB8, WDCP, CFD, DENND5B, CEBPA,
ARPIN, GRAMD1C, FBXL2, KPNA5, CHKB, NPFFR1, PTTG3P, SSBP3, DEAF1, TFF2, SLPI, PADI1, DNM1, PLEKHM2, GNL3LP1, CCDC71, VGF, SDC3, POLR1G, SMIM14, CCNE1, NOL12, SLC25A22, WDR46, SPIDR,
LIN7A, WDR3, TMC7, GCNT1, OCA2, RNF125, FRK, USB1, SLC12A8, OR1G1, SEMA4D, ZNF711, C1QTNF3, RASSF8, MAB21L4, ALPK1, INO80D, GMPR, CFAP45, GNA14, ACTL8, NOD1, GUCY1B2

Set: loperamide-5632
